Organism: Homo sapiens
Source: Harmonizome dataset NIBR DRUG-seq U2OS MoA Box Gene Expression Profiles
Set type: drug perturbation
Association: gene-drug perturbation associations by differential expression of gene following drug perturbation
Measurement: gene expression by RNA-seq

Increased expression (25):
ATP6V0B, CTSB, NPC2, CD63, KISS1, NNMT, MT2A, RPL31, ARPC1B, SQSTM1, FKBP1A, ITM2C, ID3, RPL18A, TGM2, ZNF114, SAA2, TIMP1, SCG5, LSM7, LAMTOR4, HDAC5, SLC2A3, RPS23, MMP9

Decreased expression (25):
- TPM1 (tropomyosin 1)
- TAGLN (transgelin)
- CRABP2 (cellular retinoic acid binding protein 2)
- S100A10 (S100 calcium binding protein A10)
- TMSB4X (thymosin beta 4 X-linked)
- CLU (clusterin)
- KRT81 (keratin 81)
- FOXS1 (forkhead box S1)
- SNAPC1 (small nuclear RNA activating complex polypeptide 1)
- COL1A1 (collagen type I alpha 1 chain)
- FSCN1 (fascin actin-bundling protein 1)
- KNOP1 (lysine rich nucleolar protein 1)
- PPP3CA (protein phosphatase 3 catalytic subunit alpha)
- TRNP1 (TMF1 regulated nuclear protein 1)
- PRDX1 (peroxiredoxin 1)
- JPT1 (Jupiter microtubule associated homolog 1)
- KRT17 (keratin 17)
- CALB2 (calbindin 2)
- SERPINH1 (serpin family H member 1)
- DDAH2 (DDAH family member 2, ADMA-independent)
- CLUH (CLUH binding protein of NUMT mRNA)
- KRT80 (keratin 80)
- ACTG1 (actin gamma 1)
- TAGLN2 (transgelin 2)
- NMU (neuromedin U)

Gene list: BB-03-FT18_10uM
Dose=10uM, Tmp269 targeting HDAC9, HDAC4, HDAC5, HDAC7 (Novartis, 53344908)
Link: https://pubchem.ncbi.nlm.nih.gov/compound/53344908
